LPHN1 knockdown 96h HCC515
Homo sapiens, Enrichr library L1000 Kinase and GPCR Perturbations

Set type: genes differentially expressed after knockdown, knockout, mutation or overexpression of the named gene
Resource: https://clue.io/

Up-regulated or higher (300):
ADAM10 SSX7 CARD8 RPL23AP32 LOC100131298 OCLM MYH4 HNRNPUL1 MED18 ZNF81 RRH DALRD3 H4C4 AXIN1 DEFB126 GNL3L MORF4L1 MCF2 NF1 CHIA ETNK2 RBM12 RXRA GNAS ZNF668
PIGC OGA HIKESHI ST3GAL4 SLIT1 NOD1 PSME3IP1 HLA-F-AS1 SAP130 ACRV1 PCDHA5 PRB3 UBXN8 MORF4L2 ZIC4 FRAS1 SLC45A2 KHDRBS1 TACC1 MARS1 TTLL5 GZMB UBE2B ASNSD1 APOB
OR10C1 NPIPB3 RPS18 SMCP NPHS2 ELOA2 EGR1 RPS10 RPS15A GNA11 OR7A5 IL1RAPL2 SKP1 CNOT4 ATP6AP2 CNTRL MYCNOS ARFGAP1 COPS8 LCAT SPAM1 CRISPLD2 NCOA4 UBIAD1 PFKFB2
PDC ZKSCAN5 ADRB3 RARS2 MEX3D RPS24 NBPF10 NRF1 CARD14 GTF3C3 CSF2RB RPL19 MSL3 CCDC15 RPS14 TRMT2B QSER1 RPL7 OR3A2 H1-6 ACOT9 PROC LOC100134713 HDGF C2CD3
NPY6RP TLR3 CAPZA1 RPS3A TAS2R4 DNAJC16 MAMLD1 GNB1 SAMD4A C11orf58 RPS15 NAT10 CEP162 TPR FZD4 SLC15A1 RHOC UIMC1 CPSF1 ZNF764 LSG1 PIK3R3 TSG101 SMYD3 DKFZP547G183
CTSC C11ORF48 HRH4 ONECUT1 CASP10 RAD51 DYM TWF1 BCL2 RBBP5 ARSL COPZ1 SCO2 NRAS RPS6KA6 RDH8 PPIA RNF220 MACF1 HNF4G NPAT SF1 BTK RPS23 ARHGEF12
ARHGEF9 TCF4 RPL32 HOXA5 ORC3 ARID3A AKAP4 RPL13A LINC01565 SLC34A2 RPL41 MED13L GGCT RPS6KA4 ZNF142 PRPF3 KCNA2 KIAA1654 SETD2 HFE TOP2B RHBDF1 AURKA ITIH5 RPSA
OR12D2 RPS27 FMNL1 CTTN ATP5F1A CCDC7 ADAMTS9 LINC00588 ZNF480 RNF40 PFN2 TAT MFSD11 CD4 ACOT11 TMEM135 RAB11FIP5 EDDM3A CWC25 SENP6 LCOR CA5A PACC1 IFNA16 PNN
KRT19P2 POT1 PMCHL1 POLR2B MFAP1 GPATCH2 PCDH11X ABHD18 BAZ2B DBR1 RPS28 FAXDC2 CLN3 SLC35E1 WDR45B CCT8 CGA RPS4X ZNF780B VEZT ALDH3B2 CSTF2T NLRX1 ZFP69B PTTG2
EYA3 DEFB1 PPARD COL4A4 ODF1 CRISP1 EEF1A1 VWF IL19 RREB1 BTRC SNX3 GUSBP11 ZIC1 TUBA1B HRH1 PER3 IQSEC3 CLCN4 DCAF17 DCAF7 HMGCR HRC B4GALNT1 HSPB1
RPL23A PROZ ABCD2 KIF14 DDB1 POP5 LOC644450 RPS29 DYRK1A CHRNA6 CHAC1 TRGV5 RPL3 MTNR1A CCT6A CCNI SEMA3C PHF20 OPA1 PCDHGA8 FAM3A PARM1 ZFYVE26 RPLP0 TLL1
RBMS2 TMUB2 ZBTB40 KIR2DS5 SH2D3C MRPL33 DLG3 PLSCR4 CDYL ZFR KCNA4 LAPTM4A CD101 LMTK1 SMIM8 TCEAL1 IQCE GORASP2 NXPE3 DPF3 ZNF471 COX7A2 RNF2 PKNOX2 RPL5

Down-regulated or lower (300):
AANAT, ABCC9, ABCF2, ABHD6, ABHD8, ACADS, ACP2, ACSM5, ADAM22, ADAM3A, ADM2, ADRA1A, AGO3, AJAP1, AKAP3, AKIRIN2-AS1, ALX3, ANGEL2, ANKRD53, APC2, AQP3, ARHGEF38, ASIC4, ASRGL1, ATP1A2,
ATP4A, ATRN, AUNIP, AZGP1P1, BAD, BCKDK, BCL2L11, BIRC5, BMP8A, BRD3OS, C1orf35, C9ORF38, CACNA1E, CACNA1F, CACNB1, CAMKMT, CAPN11, CATSPERG, CC2D1A, CCAR2, CCDC121, CCDC40, CCKAR, CDK20, CDKL5,
CDX4, CEMP1, CHRNA4, CIAO2B, CINP, CLK3, CLPP, CNKSR2, CNNM1, CNTLN, COL8A1, CPT1A, CRHR2, CYBRD1, CYP2B6, DDX52, DGKB, DIAPH2, DNAAF8, DNAH6, DNAH7, DR1, DSCC1, DTNB, EDAR,
EEF1AKMT2, EPB41L1, EPHX2, ERCC6L, ESRRB, ETV3, FAIM2, FAM182B, FAM186A, FAM215A, FAN1, FANCC, FBXO21, FCN2, FHL2, FKBP1B, FOXB1, FOXE3, FOXL1, FTCD, GABPB1, GABRQ, GALR3, GAREM1, GATA1,
GCC2, GEMIN8, GFRA3, GHSR, GID4, GJA3, GOT1, GPR137, GRIA3, GRIK4, GRK1, GTPBP1, GTPBP10, GUK1, H1-1, H2AC25, H2AZ2, H6PD, HAAO, HES2, HGH1, HNF4A, HOXB8, HS3ST3B1, HS6ST1,
HTR4, HTR7, HTR7P1, IGHA1, IL17A, INTS14, INTS7, ITGA2B, KCNIP2, KCNJ10, KCTD5, KDM1A, KIFC1, KIR3DX1, KMT2D, KRT31, KYAT3, L2HGDH, LAP3, LCN1, LDB3, LIMK2, LMOD1, LOC220077, LOC730101,
LPCAT4, LZTS1, MATN1, MELTF, MMP19, MPL, MS4A2, MTA2, MTMR9, MTSS2, MUSK, MYH15, MYO7B, NAA80, NDE1, NECTIN1, NEO1, NEUROG2, NFKB2, NGF, NMT1, NPAP1, NPBWR2, NPHP4, NRP2,
NSUN7, NTN1, NUBP2, NUP88, OBSCN, OMP, OPRL1, OSBPL7, OXT, PASK, PATZ1, PCCA, PCDHGA11, PCIF1, PCYT1B, PDE11A, PEX7, PHAF1, PHKG1, PIWIL2, PKMYT1, PKNOX1, PLA2G3, PLA2G5, PLXNB3,
PMCH, PNMA2, POGLUT1, POP1, POPDC2, PPARA, PPEF2, PRAMEF11, PRCC, PRDM5, PSEN1, PSMA3, PSMB2, PSPN, QTRT1, RALGAPA1, RASA1, RASSF8, RBMY2FP, REL, RER1, RGS13, RGS7, RIPK2, RPL3L,
RRBP1, RUNX2, RXFP3, SAGE1, SAMD14, SARDH, SAXO6, SCNN1D, SEC14L4, SEMA3D, SEMA4G, SEMG2, SEPHS1, SETMAR, SH3GL2, SHH, SIGLEC9, SIRT4, SIRT5, SLC17A2, SLC22A1, SLC25A22, SLC25A31, SLC52A1, SLC5A5,
SMAD6, SNRPA, SNTB2, SOX14, SPACA1, SRC, SRY, SSTR5, ST20, ST3GAL2, ST8SIA3, STMN3, STX1A, SUCLG2, SUPT20H, SYT5, TAB1, TACR3, TBX2, TCEAL2, TCEAL9, TCTA, THAP3, THNSL1, TIGD6,
TLX2, TMEM238L, TNNI3K, TRAIP, TRAK2, TSGA10, TSHR, TSSK1B, TSSK2, TUBB7P, TULP1, TXNRD2, UBTF, UBXN4, UNC93A, USP2, UTP25, WDR55, WNT1, WTAP, YPEL1, ZDHHC13, ZNF292, ZNF3, ZNF484
